Organism: Homo sapiens
Source: Enrichr library LINCS L1000 Chem Pert
Set type: genes differentially expressed after treatment with a drug or compound
Resource: https://clue.io/

Up-regulated or higher (82):
ALCAM, ANXA3, BMI1, BTG3, CAVIN1, CCL2, CCN2, CD58, CD59, CD69, CDC42, CEACAM6, CFLAR, CLC, COL4A5, CRABP2, CXCL14, CXCL8, DKK1, DLC1, DUSP5, DUSP6, EFNB2, EGR1, ELK3,
EPHA2, FABP4, FAM162A, FOSL1, GEM, GRB10, GREM1, GUCY1A1, HBEGF, HERC5, HERC6, HMGA1, ICAM2, IER2, IER3, IFI44, IFI44L, IGSF3, ISG15, ITGA6, KRT19, LAPTM4B, LIF, LPL, MALL,
MEIS1, MLLT11, MMP7, MX1, NRIP1, OAS1, OAT, PHKA1, PHLDA1, PHLDA2, PLAC8, PLAT, PLS1, POSTN, PRKAR2B, RBP1, RGCC, RGS4, RPS5, S100A2, SATB1, SCG5, SFN, SOX4, SPRY4,
SRGN, THBD, TM4SF1, TNFAIP6, TNFRSF10B, TOMM34, TUBA1A

Down-regulated or lower (56):
ACTA1 ALDOB ALOX5 ARL4C BLNK C1R C1S CEBPA CHN2 CXCL9 DCN EIF2AK1 F13A1 GAB2 GALNT3 GATM GPRC5B GRB14 GSTA1 HGF HMGCS1 HMGCS2 HMOX1 HTRA1 IGF1
IGFBP2 IL1R1 IL1R2 KDELR3 KNG1 MDFIC MNS1 MSH6 OLFM1 OPN3 PTGDS PTPRK RARRES1 RARRES2 RXRA SCD SCGB1D2 SCGB2A1 SELENOP SERPINA1 SERPINF1 SERPING1 SKP2 SLC27A2 SORL1
STAB1 TMEM176A TMEM176B TXNIP VDAC1 WNT5A

Gene list: LJP009 HEPG2 24H-GDC-0879-0.37
